# A-CA-04-2009(H1N1)_0Hour_23935999_GSE47961

Organism: Homo sapiens
Source: Harmonizome dataset GEO Signatures of Differentially Expressed Genes for Viral Infections
Set type: virus perturbation
Association: gene-virus associations by differential expression of gene following viral infection
Measurement: gene expression by microarray

Increased expression (300):
AKIP1, ARHGEF37, POFUT4, STRADA, PHRF1, ALAD, CLTA, C9orf85, HSPA2, C22orf15, OSCP1, ARLN, CDKN1B, B9D1, SWSAP1, USP31, LOC100233156, LAMP3, NBAS, PEX14, HES1, UMODL1-AS1, DCP1B, MFSD6L, ARMC9,
ING2, HOMEZ, DPYS, PPIB, TMEM42, TRPT1, DNALI1, DYNLL1, ST6GALNAC1, PDE6B, RILPL1, PIAS2, HILPDA, ING4, PFKFB3, GOLPH3L, TMEM121, GLCCI1, TMCC1, ADH4, KATNAL1, ATL1, KDM4D, RILPL2, FANCC,
YWHAB, SCCPDH, THAP7-AS1, AGMAT, SYNRG, ZNF397, PCDHGA8, GOLGA6L9, SRPX2, RAB3A, FAM182B, SND1, LRRC37BP1, OTUD5, LRFN3, AHCYL1, FBXO16, OCEL1, DAD1, HSPH1, WIPF2, VPS18, CYP20A1, C19orf18, TDRD7,
TNKS, GPANK1, LRRC61, ALDH4A1, YEATS2, NGEF, DPCD, TMEM107, CARD6, BARX2, CITED2, FNDC11, LRWD1, TIMM29, TRIM32, PBLD, CTNS, YIPF3, SLC25A14, ARID1A, LOC100507557, FXYD3, PARP16, UBE3D, PAQR8,
AMZ2P1, UBR2, C14orf93, SH3BGRL3, ZNF398, PSENEN, HEXIM2, TRMT1L, PEX7, GDPD1, SERPINA1, ZNF396, PRXL2B, TMEM11, MARK4, MRPL43, ATP5IF1, PFN4, AZIN1, MORF4L2, CGREF1, SELENOW, LOC286272, SORD, CCDC125,
SLC39A13, TPST1, JPT2, FBXO38, CYP26B1, C4B, PSME3IP1, ERICH2, SPAG16, PDP2, HDC, TRADD, SLC51A, NRG2, GUSBP15, CDH1, GFER, NAIP, PPARA, EFCAB7, LAMTOR2, SIX1, DYNC1LI2, PROM2, RAB3D,
LIN7B, XYLT2, ACYP1, DNAL1, IFIT1, NCS1, FKBP11, SPATS1, UBE2G1, TNFSF10, TPST2, RSPH14, GYS1, MORN2, EFNB2, ZNF646, EIF3I, BRK1, CLEC16A, KAZALD1, ADGRL1, CHST6, PRXL2A, NOTCH2, NEK4,
FADS2, ADM, ARID3A, ZNF682, NIF3L1, ZNF33A, C2orf15, RIIAD1, FAR2, WDR37, DHX58, RABAC1, SYCE3, SMYD4, PRMT8, TLE4, TP53BP1, CDKL3, LYLDT1, DPY30, EEF1AKMT1, LINC00589, STAU1, FAM174B, GPSM2,
LMAN2L, IRX2-DT, CFAP184, BRD3OS, ACSM1, ASB3, RGS22, IRAG1-AS1, NDUFS8, BRAF, SORT1, BLTP2, IQUB, GUK1, APOL3, SMARCD1, ZNF586, SAP30, PLCG1, QSOX1, ZDHHC24, MIA2, RNF5, NUP62, NAGLU,
CABCOCO1, FANCF, DNASE1, IFITM3, IFT43, LNPK, PIP4K2B, ABCD1, PSME4, RFXANK, GSK3B, KRABD3, ICA1, B4GALT5, PDK3, ZNF18, BRPF1, FBXO36, STIM1, RBKS, EGLN3, SLC39A11, DNAAF11, LYG1, DMRT3,
ATOSA, GDI1, RAET1E, DNAJA1, METTL27, BPTF, TIMP1, CSTF2, UBE2L3, IFT70B, HSP90B1, SH3BP5L, SLC35A2, UGGT1, EDEM3, ANKRD37, CSNK1G1, DICER1-AS1, FASTK, GRAMD1C, HSCB, CREB3L4, NME7, ATP8B3, PLPP5,
KCNJ15, EFHC2, A1BG-AS1, CEP290, ZKSCAN5, NMNAT1, SEC22C, INTS9, WBP1, GALNT6, CASP10, FZD4, FAM117B, RAPGEF2, ARL3, HARBI1, TMEM102, ST6GALNAC2, SLC2A11, IFNAR2, RNF220, ZNF792, LYPD5, ZNF718, BRWD3

Decreased expression (300):
OXR1, ZNF770, BTF3, KLHL15, HAUS7, AASS, RPL22, SERP1, EREG, ARGLU1, RPL5, LUC7L3, RAB4A, FGGY, GEMIN4, PPM1A, TAF1D, ANKRD36BP2, EIF2A, CEP20, RPL19, EXOSC6, ACBD6, SLC30A1, SPAG9,
EIF2S1, SEPTIN10, KRAS, HS2ST1, PNMA5, RPL10A, ZNF502, SF3B1, RABGEF1, CACTIN, KIAA1143, B4GALT4, POGK, FLRT3, DHRS11, NEBL, RIF1, B3GNT5, PPA2, CYCS, ZNF302, CWC25, CBR3, ZNF354B, NDFIP2,
SNHG12, MIR17HG, GYG1, TMEM239, LTV1, RPLP1, ZNF619, BCS1L, HLA-DMB, PCNP, ARHGAP12, ZNF326, LOC286161, CLP1, KCNQ1, RPL23, BNIP2, EEF1A1, SP3, CSTA, VPS29, PPT1, DNAJB1, DKC1, UQCRFS1,
PTP4A1, ZC3H11A, ZNG1E, VMP1, MAP3K21, UNC5A, PPP3CC, PPARG, STK39, RPL6, HNRNPR, RELL1, ZNF641, C19orf48P, G3BP2, NGLY1, ARHGAP21, LOC388242, WSB2, TACR2, STRAP, PRNP, TTC32, ST7-AS1, LINC00115,
FAM91A1, COX4I1, SLMAP, CEBPG, SHANK2-AS3, ZBED3, CNOT6L, RPL21, ZNF436-AS1, C11orf58, UMPS, CNOT2, ZNF416, JARID2, PRKAA2, RPS13, CENPV, EXOSC9, EIF4A3, ANKRD12, HCG18, DDX28, PAICS, ATP6V1G2, FBL,
CNBP, VHL, PPP2R3C, TFRC, ZNG1B, ALDH6A1, FAM3B, PDZD2, ZBTB24, GNL2, RC3H2, RPL11, ZNF783, SH3BP5, NXT1, SLC26A11, RPL13A, RPL23A, TFPI2, PNPLA8, MGST1, SLC6A19, EIF3K, MRPL11, DNAJC4,
ADPGK, SCML1, EIF3L, SARS1, LGALSL, LOC728323, RPL37, SAMD11, FYRD1, NEK6, RNF144B, ATP1B1, LINC00665, ZXDC, TSEN15, KRR1, FGFBP1, IMPA2, ELOC, FAM120AOS, ALDH1A3, SETD6, RPA1, TPT1, SS18L1,
BLTP1, FAM209A, EIF3E, ATXN3, TMEM18, EPB41L4A-AS1, TMEM43, CTU2, RPS24, GPR20, LMO7, RPL17, SNHG7, SNHG1, EPM2AIP1, LCE3B, YIF1B, ZNF121, VAPA, BRIX1, LOC493754, RPS4X, USP36, NMRAL2P, PIGL,
MDH1, ZNF266, BTN2A3P, RPL23AP53, STN1, LONRF1, ENO3, MDM4, EIF5, ZKSCAN4, SMN1, USP1, RPS20P27, DIMT1, CCNH, RLIM, SRXN1, IMMP2L, PEBP1, NUP54, IRS1, ANGPT1, LNPEP, PIGY, ARHGAP23,
ELK4, PDCD2, EBPL, ANKRD40CL, BTF3P11, BIRC3, KDSR, PTS, ASNSD1, ASMTL-AS1, NPM1, MOCOS, ZFP91, PTP4A2, TRIO, DPH2, E2F6, PDP1, DOK7, ARID5B, DUSP12, KRT4, MRPL37, WDR75, RBMXL1,
RPS21, HNRNPA3, SMNDC1, SBDS, SHLD2, SERPINB1, IVNS1ABP, ASTE1, RBPJ, PMAIP1, EPHX4, PLBD2, RAB15, ZNF551, LOC644135, CLCF1, ZMYND15, POM121L1P, TMEM164, ZNHIT6, GTPBP4, ZBTB2, POLR1F, KIRREL3-AS3, SLC25A13,
GPATCH4, RPRD1B, LOC100128398, RPS25, PAX9, LOC100289230, ZBTB16, RIOK1, SYNCRIP, YTHDC2, IL6, MYO19, EIF4EBP2, RPS20, MMAA, CDC123, PPP1R8, GCFC2, MYO5C, FAM107B, TXNRD1, RPAIN, SLU7, TSR1, DLX3

Study: GSE47961
Link: http://www.ncbi.nlm.nih.gov/geo/query/acc.cgi?acc=GSE47961
